# Rnaseq Amcase-Expressing Lung Epithelial GSE97196 2

Organism: Mus musculus
Source: Enrichr library RNAseq Automatic GEO Signatures Mouse
Set type: genes differentially expressed between conditions of a GEO RNA-seq study

Up-regulated or higher (250):
Smim3, Gjb1, Gapdh, Gm8355, Fosl2, Dnajb9, Mtrnr2l7, Per1, RP24-560O24.2, Taf10, Mrpl51, Nfkbiz, Snrpd1, Pam16l, H2bc4, Pcna, Matcap2, Sec22b, Rpl28-ps1, Mrpl48, Igf2, Hsbp1, Ube2c, Ifrd1, Nuf2,
Sarnp, Vapa, Hbb-bt, Creld2, Rexo2, Chka, Cdkn1a, Clpp, Gadd45a, Phlda1, Sik1, mt-Cytb, Gm14586, Cxcl16, Lpin2, Csrnp1, Bag1, Pex11a, Tob1, Gm10039, Mettl1, Cox6a2, Rcan1, Tgif1, Ybx1,
Mtfp1, Epha2, Ap3s1, F3, Rgs10, Dnajb4, Rpl35rt, S100a10, Tpt1, GM11518, Gem, Cebpd, Ormdl2, Higd2a, Irx1, Plet1, Etfbkmt, Atg3, Sesn2, Hcfc1r1, mt-Nd4, Rab3a, S100a1, Angptl4, Serpinf2,
Vamp7, Nfkbia, Irs2, Znhit1, Bambi, Nr4a3, Hs3st3b1, Polr2g, Ndufb4c, Iscu, Rnps1, Pfn1, BC031181, Rpl27-ps3, Mrps12, Mrpl34, Trp53inp1, Pon1, Eif1b, Ptp4a1, Plin2, Plk3, Rps12, Arg2, Mvb12a,
GM20721, S100a11, Gm29216, Fam110a, Gabarap, Pnrc1, Ndufa12, Hbb-bs, Mrpl42, Gadd45g, Ifi30, Nr4a2, Dynlrb1, Bex3, Mdh2, Orc6, mt-Atp6, Ndufv2, Hibadh, Gm13237, 9930012K11Rik, mt-Co1, Gprc5a, Manf, Rps7-ps3,
Pdlim2, Lypd1, Ube2n, Ppp1r1b, Mbd1, Gm10275, Perp, Pim3, mt-Co2, Prkab1, Denr, Prr15l, Psmb2, mt-Nd1, Hba-a1, Hspb1, Prcd, Rpl23a-ps3, Cst8, mt-Nd6, Fkbp3, Glul, Txnip, Rilp, Rpl10a-ps1,
Hnrnpc, Gjb6, Siah2, Nfil3, Mif, mt-Nd5, Lrrfip2, Baiap2, Krt87, Ubl5, Dhrs3, Mybph, Tnk1, Cfdp1, Apoc1, Alkal1, Herpud1, Anapc13, Atp6v0e, Cdk2ap2, Ccnl1, Dap, Tomm6, Rps24, Arl4d,
Snx3, Sfn, Hspb8, Errfi1, Rnase4, Nfu1, mt-Nd4l, Cycs, Zfp488, Resf1, Foxo3, Klf10, Rps25-ps1, C1qbp, Hk2, Gm13340, Hsd17b10, Osgin1, Rasd1, Nutf2-ps1, Dusp5, Slc25a25, Tmem213, Bag3, Klf15,
Gm12470, Klf11, Depp1, Rgcc, Gm10232, Tubb2a, Siva1, Dnajc9, Cox6a1, Hspa1a, Gm7334, Ang, Adrb2, Krt8, Sprr1a, Gm12918, Nudc, mt-Nd2, Ube2s, Magoh, Sdf2l1, Ccnb2, mt-Co3, Cmtm8, Rasgef1b,
Gm10175, Fth1, Socs2, Rerg, Hacd1, Sh3bgrl3, Wdr81, Maff, Gm18901, Gng5, mt-Atp8, Tsc22d3, Lmna, AA986860, Clic1, Pdlim1, Lnx2, Glrx5, Actb, Cdca3, Fosl1, 1700088E04Rik, Ranbp1, Gm15772, Rps15a-ps7

Down-regulated or lower (250):
Abca1, Acss3, Acvr1b, Adamts1, Adcy7, Adcy9, Aff1, Aff4, Agrn, Ahr, Ak7, Akap11, Aldh1a1, Aldh3b1, Alg10, Mak, Ankrd44, Ano1, Anxa8, Apc, Arfgef1, Arfgef2, Arrb1, Atl3, Atmin,
Atp8b2, Atrnl1, Atxn1l, Axin2, B230219D22Rik, Bahcc1, BC051019, Bicc1, Bmf, Camk2b, Ccdc162, Ccdc17, Ccdc170, Ccdc180, Ccdc39, Ccdc40, Ccdc78, Cdhr3, Cdhr4, Cfap100, Cfap161, Cfap206, Cfap44, Cfap46, Cfap54,
Cfap65, Chia1, Chpf2, Ciita, Cimip5, Clec2d, Clic5, Cnot1, Col4a5, Col8a2, Crim1, Crkl, Cyp2s1, Cyth4, Dag1, Ddr1, Dip2a, Dixdc1, Dnah1, Dnah10, Dnah11, Dnah12, Dnah2, Dnah3, Dnah5,
Dnah6, Dnah7a, Dnah9, Dnajc13, Dock1, Drc1, Drc12, Drc3, Drc5, Drc7, Dstyk, Dync1h1, Dync2h1, Efnb2, Enah, Eno4, Erich3, Esm1, Extl3, Fam107b, Fam161a, Fam91a1, Fan1, Fbxl20, Fem1b,
Fgfr3, Foxj1, Frmpd2, Fzd7, Glg1, Gm20661, Gm2163, GM28046, Gtf3c4, H2-Q5, H2-Q6, H2-Q7, H6pd, Hipk1, Hydin, Igfbp5, Il1r1, Il4ra, Irgm2, Irs1, Irx3, Itga3, Itgb4, Itpr1, Kctd7,
Kdm5a, Kidins220, Kif13a, Kif16b, Kif1b, Kif27, Kif3b, Klhdc7a, Klhl24, Klhl5, Kndc1, Kremen1, Lama3, Lamb3, Ldlrad1, Lfng, Lgals3bp, Lmbrd2, Lratd2, Lrrc36, Lrrc71, Map1b, Mapk15, Marcks, Mbtd1,
Mindy2, Mrc2, Mtcl2, Mtmr3, Myo10, Myo18a, Ndst1, Nebl, Nlrc5, Nme5, Nr2c2, Oasl2, Odad3, Osbpl6, Pcdhga10, Pcdhga11, Pcdhga7, Pitpnm3, Plac9, Plxna4, Plxnb1, Pou2f1, Prob1, Prom1, Prr18,
Prrc2b, Ptprf, Ptprm, Rad54l2, Rgs12, Rnf213, Rpl26, Rsph1, Rsph4a, Saxo2, Sec14l3, Sel1l, Sema4c, Sema5a, Sp5, Shisa6, Shroom3, Shroom4, Sipa1l2, Slc16a3, Slc6a6, Smcr8, Snrk, Snx25, Sorbs1,
Sorcs2, Sorl1, Sp100, Spag16, Spag17, Spag6l, Spata18, Spef2, Spns2, Sptbn1, Sptbn2, Stard8, Stk33, Stk36, Susd2, Syne2, Syngap1, Tbc1d16, Tef, Tekt2, Tfdp2, Tgfb3, Tlr3, Tlr4, Tm4sf1,
Tmcc3, Tmem212, Tmem44, Togaram1, Trim56, Trio, Trp73, Tsku, Ttc16, Ttc21a, Ttc28, Ttc29, Usf3, Usp34, Utrn, Vwa3a, Wnt3a, Wnt4, Wnt9a, Wwc2, Zbtb38, Zfp217, Zfp512b, Zfp652, Zfp704

Study: GSE97196
